# CRCGN015_MCF10A.TP53.M_24H:L12

Organism: Homo sapiens
Source: Harmonizome dataset Carcinogenome Chemical Perturbation Carcinogenicity Signatures
Set type: small molecule perturbation
Association: gene-small molecule perturbation associations by differential expression of gene following small molecule perturbation
Measurement: gene expression by L1000 assay

resorcinol 10.81 um perturbation at 24 h in MCF10A.TP53.M (Carcinogenome)

Increased expression (26):
PPARG, CXCL2, ADAM10, IKBKE, ACAA1, KIF5C, MSRA, SATB1, RPS6KA1, GET1, NUP133, TLCD3A, TCFL5, PRPF19, VILL, LDLRAP1, GMIP, CD164, FXYD5, PKIG, RBM28, CETN3, GALNT2, MGAT4A, ACO1,
MTG1

Decreased expression (22):
- NPDC1 (neural proliferation, differentiation and control 1)
- TNIP1 (TNFAIP3 interacting protein 1)
- HMG20B (high mobility group 20B)
- ENOPH1 (enolase-phosphatase 1)
- LYPLA1 (lysophospholipase 1)
- CLPX (caseinolytic mitochondrial matrix peptidase chaperone subunit X)
- STXBP2 (syntaxin binding protein 2)
- LYPLA1-TCEA1 (LYPLA1-TCEA1 readthrough)
- DCK (deoxycytidine kinase)
- UBXN6 (UBX domain protein 6)
- MPC2 (mitochondrial pyruvate carrier 2)
- SEC24B (SEC24 homolog B, COPII component)
- TOM1L1 (target of myb1 like 1 membrane trafficking protein)
- THSD1 (thrombospondin type 1 domain containing 1)
- CCNG2 (cyclin G2)
- ZBED1 (zinc finger BED-type containing 1)
- UBXN2B (UBX domain protein 2B)
- MYRIP (myosin VIIA and Rab interacting protein)
- PIH1D1 (PIH1 domain containing 1)
- GSE1 (Gse1 coiled-coil protein)
- CLSTN2 (calsyntenin 2)
- CNOT8 (CCR4-NOT transcription complex subunit 8)
